Silenced gene: NEUROG1
Species: Homo sapiens
Database: CM4AI KOLF21J CRISPRi Gene Perturbation Atlas, Harmonizome

Up-regulated genes (200):
ABCC12, ACOT4, ACTL10, ADAM20, AGR2, AIPL1, AK4, AKR1C2, AKR7L, ALDH3B2, ALDOB, ALK, ALLC, APLNR, APOBEC3A, APOL1, ASB15, ATP2B3, BIN2, BLNK, BMP3, BPIFC, BRDT, BSND, C5AR2,
C8orf74, CA1, CACNA1S, CACNG1, CCER2, CCR4, CFAP126, CHRNA6, CIB4, CIMAP1B, CLCA1, CLCA2, CLDN6, CMTM4, COXFA4L2, CRYBB2, CSNK2A3, CUL5, CYP1A2, CYP2C9, CYP4F22, DEFB1, DLK2, DNASE1L2, DPEP1,
EDAR, ELOVL3, ENTHD1, EREG, EXOC1L, FAM216B, FAM228A, FGFBP1, FIBIN, FOLR1, FSHR, FUT8, FYB1, GADD45A, GATA1, GBP3, GCNT3, GH2, GJA3, GNGT2, GPBAR1, GPD1, GPR88, GRB2, GRIFIN,
GRIP1, GZMM, HES7, HLA-DQA1, HMGB4, IGFL2, IHH, IL9R, IRX5, KLHL35, KRTAP5-8, LGALS4, LITAFD, LOC124900192, LOC124901449, LPAR5, LRP12, LRRC24, LXN, MAGEB10, MAGED4, MGP, MMS19, MRPL24, MS4A4A,
MSL2, MZB1, NIPAL4, NLRP14, NPBWR1, NPIPB8, NTAQ1, NTSR2, OC90, OR10G8, OR2J3, OR2L8, OR52N2, OR6B3, OR6X1, OTOR, PATE1, PCDHAC2, PCDHB1, PCDHGA2, PDC, PDE6H, PDS5A, PDYN, PEX12,
PIGZ, PLA2G4E, PLCD4, PNLIPRP2, POTED, POU3F3, PRCD, PRKAB2, RASGRP4, RASL10A, RASSF4, RETNLB, RGS11, RLIM, RNF113B, ROM1, RORC, RTBDN, RTL4, RTL5, RXFP2, SAG, SAMD7, SCAF1, SCYL2,
SERTM1, SGPP2, SIGLEC11, SIGLEC15, SIM2, SLC10A6, SLC22A16, SLC35G6, SLC39A2, SLC6A4, SMLR1, SMPD3, SOBP, SPINK13, SQOR, SSX1, STAT2, SULT1E1, TBX10, TBXT, TCERG1L, TERB2, TGM6, TLR7, TLR9,
TMEM121, TMEM151A, TMEM202, TNFSF10, TNFSF8, TNR, TNS4, TOPAZ1, TPPP3, TRIM77, TRPM5, TTC24, UBA7, UCN3, VPS54, VSIR, VWF, WDR93, WNT11, ZNF17, ZNF292, ZNF503, ZNF784, ZNF853, ZPLD1
